Organism: Homo sapiens
Source: Enrichr library L1000 Kinase and GPCR Perturbations
Set type: genes differentially expressed after knockdown, knockout, mutation or overexpression of the named gene
Resource: https://clue.io/

Up-regulated or higher (300):
ACO2 ACOT13 ADAM18 ADAM8 ADAMTS6 ADAP2 ADCYAP1R1 AFF3 AFG2B AIRE ALLC ANKMY1 ANKRD2 APOL5 ARHGEF16 ARL4C ARSB ARSD ATP8B3 BBS9 BCL9 BEGAIN BRF1 C19orf73 CACNA1G
CACNG1 CADM3 CALCR CAMK2B CARMIL1 CATSPERG CDIP1 CDK5RAP1 CDKN2A-AS1 CDKN2B CENPA CHD2 CHRNB3 CLDN14 CNGA1 COG2 CPN1 CRACDL CRYBA4 CRYGA CRYGB CST8 CSTA CTAGE11P DDR1-DT
DENND5B DESI1 DET1 DHRS12 DHX16 DIAPH3 DIO3 DNAH17 DNAJA4 DNASE2B DNPH1 DRD4 DTNA DUX4L8 DYRK3 EDA EEF1AKMT2 EIF2B5 EPB41L4A EPYC ESRRB ETAA1 ETV6 FAHD2A FAM106A
FAM149A FAM182B FAM204A FFAR3 FLJ20712 FOXD3 GABRG2 GABRQ GADD45GIP1 GALE GALR2 GDPD2 GGT5 GIPR GJA9 GLI2 GMEB2 GNB1L GPR25 GPR31 GPR63 GPX5 GRIK3 GRIK5 GRIN2B
GRIP1 H2BC11 HARS2 HCRTR1 HELZ HES2 HGFAC HGH1 HSD17B8 HTR4 IBTK IFNA21 IL1RAPL2 IL9R INSL6 IRGC IRS4 ITGAM KCNH4 KCNJ12 KHDRBS2 KIAA0319 KIFC3 KLF17P1 KLHL21
KLHL25 KLHL28 KLHL35 KRT84 L3MBTL1 LAS1L LDAF1 LENEP LILRP2 LINC00652 LINS1 LOC100093698 LOC284244 LOC441204 LOC729164 LOC730227 LPAR4 LPL LYVE1 MAGEA6 MAGEA8 MAGEL2 MAPK13 MAPKAPK5-AS1 MAST2
MC5R MCF2 MCPH1 MFAP1 MINAR1 MOS MSH4 MTAP MUL1 MYO1F NKTR NLE1 NME7 NOP14-AS1 NOX5 NPHP4 NR0B1 NR4A3 NT5M NTNG1 NYX OBI1 OPA1 OR2B6 OR3A1
OR7A17 OSER1 P2RX2 PATZ1 PAX1 PAX3 PAX4 PCBP3 PCDHA10 PCDHB6 PCDHGA9 PDE9A PEX16 PHACTR1 PHF20L1 PIWIL2 PLEKHH3 POLR3E POLR3K POMC POU6F2 PPA2 PPP4R3B PRAMEF12 PRDX2
PRIM2 PRKAA2 PRKAG2 PRKY PSG1 PVT1 QTRT1 RAB3GAP1 RADX RALYL RARS2 RASSF1 RBL1 RBM26 RBM48 RGS6 RINT1 RIT2 RNF17 RP2 RPE65 RPL5 RPS2P45 S100B SAA3P
SCIN SCN11A SENP7 SETD3 SFRP5 SHBG SLC22A13 SLC22A17 SLC44A1 SLC5A1 SLC67A1 SLC6A11 SLC6A7 SMCHD1 SMPD3 SNAI2 SNAPC2 SNX17 SORBS2 SOX1 SOX30 SPAG11B SPTBN5 SREK1IP1 SSX5
STAMBPL1 SUZ12 TAF7L TAPT1 TAS2R3 TBC1D30 TBX19 TBX5 TBX6 TCP10L3 THRA TMED7 TMEM144 TNXB TPMT TRAIP TRBC2 TRD TRIM46 TSC2 TSC22D4 TSSK1B TTLL5 TXNRD3 UBE2C
ULK4 USP13 USP46 VCX2 VIPAS39 WDR25 WHR1 WRNIP1 YIPF5 YY2 ZCCHC4 ZFHX2 ZFP69B ZNF224 ZNF280A ZNF287 ZNF335 ZNF442 ZNF45 ZNF516 ZNF528 ZNF688 ZNF839 ZSCAN32 ZXDC

Down-regulated or lower (300):
GABRG3, NIP7, MYO9A, RHO, DNAJA1, CARS1, TMEM127, KIR2DL3, ASAP1, TNFRSF10D, ITSN2, DLEU1, WDFY3, LRRC61, STAG1, PFKFB1, SEMA4G, TCFL5, ATG13, MMP7, GMEB1, SIRT5, TACR3, OTOF, EIF2S1,
SMARCD2, MTSS2, DNAJC16, SYNGR3, PPP2R3A, NAT8, KPNA1, RBBP9, MT1G, CTDP1, SCAF11, FOXP3, SCN2B, AGFG1, IGFBP7, MET, ZNF221, SNU13, SPTLC1, TAPBP, PHLDB1, PEG10, KDELR3, ASMT, SPTLC2,
TSPY1, PVR, ANXA7, GART, UBAP2L, HELLS, CYSLTR2, ENG, TPRA1, BMP8B, INTS3, DNAJB12, RANBP3, LTBP2, SCUBE3, ZFAND3, DOLK, RNLS, PHAF1, NOL12, CCDC85C, MUC1, TAOK2, TCF3, C14orf93,
FLJ21369, ATP6V1H, RAB2A, MARCHF1, CDK3, RDH14, BMP6, SYT1, MRM3, SCGB2A1, DDX3X, MDH1, NUDT7, SLC38A1, GNAI2, CRH, MCCC1, ERC2-IT1, MELTF, EHHADH, MTMR8, TSSC4, GADD45A, POLR1F, GCAT,
KATNB1, COL4A1, CSK, MOG, PFKFB3, CDKL2, HGC6.3, LGALS13, SSB, RPS6, DIAPH1, PCDHA9, SLC4A1, AOC4P, RUFY1, CMAHP, DOLPP1, NMRK2, KLF1, CWC25, CYTH1, WWP2, PRR16, CYLC1, ITGB5,
ALDOAP2, GLP1R, ATP2C1, HDAC9, EPB41L2, MCF2L-AS1, DOHH, CDK13, SUMO1, TMEM115, TOMM22, GCLM, TAL1, PLEKHM2, LUM, OR12D2, LINC01565, STK11, CDH22, HOXB3, NUP160, SOCS1, RAB6A, VSIG10, NCLN,
PHF8, EPB41L1, SYN3, CUBN, PIKFYVE, PEF1, HTR3B, NRF1, FOXE3, PSMD11, CDR2L, SLC13A4, CPA1, SUCLG2, ABI2, LOC100507164, LINC00260, FBRS, MCM9, OGDH, SERINC1, SPAG8, ZNF675, OSM, TSPAN4,
LOXL2, ADARB1, GRM1, TBC1D22B, ZNF212, KCTD7, SDK2, AKAP11, ATOSB, IFNG, RAB3A, GPBP1L1, MTFR1, TOM1L2, PPP1R13L, GLUD2, DDAH1, FOLR2, DKC1, FZD7, SH2B2, SLC18A1, PPME1, LOC100507630, PER1,
R3HCC1L, MAP1LC3B, LRRC41, SCARB2, IGFBP3, RGS14, HNF1A, CENPE, CD58, PEA15, SLC12A4, PAFAH1B2, CBFB, HLA-DRB6, SMAD6, GTF2F1, CD2BP2, RAB3GAP2, ARHGAP35, ATAD3A, AKR1C3, DAB2, CALR, SLC17A2, PDPR,
ADAM20, LINC00312, KIFC1, KDM4C, ABCB7, KCTD3, COG4, CROCC, KHDC4, LORICRIN, EPB41, XRCC1, R3HDM1, CLCN1, LOC100499177, VAMP4, PRKRA, KIF2C, AGPS, MEP1B, MC1R, BMP2K, SLC19A2, MYO1D, HAB1,
CYP4A22, ZBTB1, CTPS2, DOCK4, ATP5PF, CDH6, GLIPR1, ASNSD1, NUS1P3, DNA2, PHF1, AHNAK, BIN3, FGF6, GIT1, ANKRD11, WIPI2, SPTBN4, OR1F2P, CBX5, CLCN5, H2AC4, PFDN1, SLC5A3, GPR45,
AKR1C4, HTR1D, ALG12, AKAP7, NPR1, LMCD1, ABO, TBXAS1, JPT2, RBX1, RABGAP1, MYCNOS, IQSEC2, MMP25, FSCN1, CIZ1, ACP5, GJA1, TAF6L, MVP, KCNMA1, CNNM3, KCNQ1DN, ACADVL, RUFY3

Gene list: CAMK2G knockdown 96h HA1E
